Gene list: UBB KO mouse GSE27568 sample 519
Species: Mus musculus
Database: Enrichr library Gene Perturbations from GEO
Study: GSE27568
Set type: genes differentially expressed after knockdown, knockout, mutation or overexpression of the named gene
Resource: http://www.ncbi.nlm.nih.gov/geo/

Up-regulated or higher (180):
1200015M12Rik, 6720475J19Rik, 8030497I03Rik, A430108E01RIK, Aard, Abhd4, Actb, Actg1, Adh1, Adipoq, AI314760, Amhr2, Ankrd13a, Anxa3, Atp5f1b, Atp7a, AY036118, Basp1, BC094435, Bgn, Ca3, Ccn2, Cd81, Cd9, Cfd,
Cfl1, Chchd10, Chchd2, Cirbp, Clu, Col4a4, Copa, Cox4i1, Cpe, Ctsl, D19Ertd409e, Dstn, Dynlt1a, E430024C06RIK, Eef1a1, Efhd2, Eid1, Eif3d, Eif3f, Eif3g, Eif4a1, Eif5a, Erh, Ero1a, Fabp4,
Fkbp1a, Fkbp6, Fkbp9, Gapdh, Glo1, Glul, Cycs, Gm12508, Gm16374, Gm2897, Gm3373, Gm4076, Gm5805, Gm6402, Gm8225, Gpi1, Grhpr, Gstm1, H19, H2ac23, H2bc13, H3f3b, H3f5, Hba-a2, Hbb-b1,
Hdac6, Higd2a, Hint1, Hsp90ab1, Hspb1, Itga6, Kif5b, Lamc3, LOC100044627, LOC100048552, LOC100503721, LOC100505088, Mapre1, Mdh2, Mlf2, Morc1, Myadm, Ndrg4, Ndufa13, Nedd4, Noazfp, Nucleolin, Oaz1, Oaz1-ps, Oga,
Pabpn1, Pdcd4, Pdpn, Plpp3, Ppia, Ppp1ca, Ppp2r1a, Prpf8, Psmb4, Ptprv, Rab5a, Rbm39, Rnf145, Rnf149, Rnh1, Rpgrip1, Rpl10, Rpl10a, Rpl11, Rpl13, Rpl14-ps1, Rpl17-ps10, Rpl18, Rpl18a, Rpl23,
Rpl23a, Rpl26, Rpl3, Rpl31-ps12, Rpl31-ps17, Rpl34, Rpl35, Rpl37a, Rpl38, Rpl4, Rpl41, Rpl5, Rplp0, Rplp1, Rplp2, Rps10, Rps11, Rps14, Rps15, Rps15a, Rps17, Rps2, Rps25, Rps28, Rps29,
Rps3a1, Rps6-ps4, Scd1, Sdc4, Selenbp1, Serinc3, Serpine2, Snrpb, Snx3, Sparc, Srsf5, Tecr, Tgfbi, Tmem87a, Tmsb10, Tnni3, Tpm3, Tpt1, Trank1, Trrap, Tuba1b, Tubb5, Txnip, Ubc, Uba52,
Uchl1, Utp4, Vim, Ywhab, Zfp991

Down-regulated or lower (420):
1700020N01Rik 2610002J23Rik 4921524J17Rik Abca1 Abracl Acaa2 Acadm Acat1 Acbd5 Actr6 Adad1 Aggf1 Akirin1 Akr1b8 Alad Aldh1a1 Aldh1a7 Aldh6a1 Anapc13 Anxa5 Arl3 Arl6ip1 Arpc3 Asns Asnsd1
Atf1 Atp10d Atp11b Atp1b3 Atp5f1c Atp5f1d Atp5f1e Atp5me Atp5mf Atp5pb Atp5pd Atp5pf Atp5po Atp6v0c Atp6v0e Atp6v1d AU015836 B2m Bcap31 Bex4 Birc2 Bloc1s2 Bsg Bub1 Cacybp
Calm1 Calm2 Calr Canx Capza1 Carnmt1 Casp8ap2 Cbx3 Ccdc90b Ccne2 Ccp110 Cct3 Cct6a Cd52 Cdk1 Cetn2 Cetn3 Cfap36 Cfdp1 Chordc1 Cks1b Cks2 Clec12b Clptm1l Cmas
Cnbp Cnep1r1 Cntd1 Col3a1 Cop1 Cox5a Cox6c Coxfa4 Crisp1 Cse1l Cst3 Cstdc1 Cul1 Cyb5a Cyp17a1 Dad1 Dazl Dctn5 Ddx1 Ddx39a Ddx4 Defb19 Dek Dhx15 Dap3
Dnajb9 Dnajc15 Dnajc7 Dync1i2 Dynll2 Ech1 Eef1g Eeig1 Eif1b Eif2s1 Eif3c Eif4a2 Eif4g2 Elob Elovl5 Emc3 Eppin Etfb Fam216a Fam236e Fam236f Fdx1 Fh1 Fmr1nb Fnta
Folr1 Fth1 Gabarap Gatm Gdi2 Gja1 Gkap1 Glt8d1 Gm10221 Gm12191 Gm13363 GM19420 GM20253 Gm2a Gm3150 GM3601 Gm5526 Gm5643 Gm6788 Gml2 Golga7 Gpbp1 Gsta2 Gstm2 Gtf2a2
Gtf2e2 H2-L Hacd3 Hao2 Hells Hk2 Hmbs Hmgb2 Hmgcs1 Hmgn2-ps1 Hnrnpa3 Hnrnpc Hnrnph1 Hopx Hormad1 Hpf1 Hsbp1 Hsd3b6 Hsp90aa1 Hsp90b1 Hspa5 Hspd1 Htatsf1 Ift74 Ik
Immp1l Inha Inpp5b Iqcb1 Itm2a Klhl7 Kpna2 Lactb Lamtor3 Lamtor5 Laptm4a LOC100504949 Lonrf3 Lrpap1 Lsm3 Lsm5 M6pr Mael Mageb16 Magec2 Magoh Manf Matr3 Mboat2 Mdh1
Med31 Meioc Mex3c Mfap4 Mgarp Mgp Micos10 Mki67 Mlf1 Atr Morf4l1-ps1 Morf4l2 Mov10l1 Pfn2 Mphosph8 Mrc1 Mrpl20 Mrpl22 Mrpl39 Mrps17 Mrps18c Mrps6 Msh6 Mt2 Psap
Myl6 Naa38 Nae1 Naf1 Ncapg2 Nckap1 Ndufa1 Ndufa12 Ndufa5 Ndufa9 Ndufb5 Ndufb6 Ndufc1 Ndufs1 Ndufs6 Ndufv2 Ndufv3 Nedd8 Nfyc Nme1 Nol8 Nop10 Nudc Nxf2 Oat
Ogn Paics Papolg Pcbp1 Pcbp2 Pcna Pcsk1n Pdcd5 Pdia3 Pdia6 Pfdn1 Pfdn4 Pgk1 Pgrmc1 Picalm Plac8 Pno1 Polr2b Polr2i Polr2k Polr2l Pop4 Ppm1g Ppm1m Ppp1cc
Pramel3d Prmt1 Prss35 Cap1 Psat1 Psmb3 Psmb7 Psmd12 Ptgr1 Pwwp3b Qrich1 Rab5c Ran Ranbp1 Rbm7 Rbmxl1 Rexo5 Rfc4 Rgs2 Rheb Rhox13 Rnaset2a Rnf34 Rnf7 Rpia
Rpl22 Rpl27 Rpl36al Rpl39l Rpn1 Rps20 Rps27l Rps27rt Rsph1 Rsph3b Rtraf Rybp Sar1b Sarnp Sec23a Sec23b Sec61g Selenof Selenop Sem1 Sema3c Serpina5 Setx Sirt1 Skp1
Slc25a31 Slc25a4 Slc30a4 Slc30a9 Slc7a5 Slirp Slmap Smarca5 Smc1b Smc4 Smim8 Smpx Snap47 Snrnp27 Snrnp40 Snrpd2 Snrpe Snrpf Sod1 Sparcl1 Spcs1 Spcs3 Spink8 Sptssa Srp19
Srsf1 Ssr3 Stard7 Stk31 Stra8 Stt3a Sub1 Sucla2 Suclg1 Suco Sumo1 Sumo2 Swi5 Syce2 Syce3 Sycp1 Sycp2 Sycp3 Taf7l Taf9-ps Tagln Tbca Tceal9 Me1 Tcfl5
Tcl1b3 Tcp1 Tdrp Tex101 Tex11 Tex12 Tex15 Tex30 Tm9sf2 Tm9sf5 Tma7 Tmc7 Tmco1 Tmed9 Tmem123 Tmem128 Tmem35a Tmsb15l Tmx1 Tmx2 Tob1 Top2a Trappc8 Tsx Tusc3
Txndc5 Uba2 Uba3 Ubb-ps Ube2e1 Ube2t Uchl3 Uqcr11 Uqcrc2 Vti1b Wdr82 Wfdc6a Wnk3 Xlr4c Xpo1 Yipf5 Zbtb18 Zc3h7b Zfp518a Zmpste24
